Organism: Rattus norvegicus
Source: Enrichr library DrugMatrix
Set type: genes differentially expressed in rat or human cells and tissues after a compound
Resource: https://ntp.niehs.nih.gov/drugmatrix/

Up-regulated or higher (301):
Aqp7 Ran Rpl12 Nptxr Tprg1l Mrps16 Trappc1 Acbd6 Sod1 Scd2 Retsat Adh4 Ndufa10l1 Mlycd Mrps12 Sars1 Cd36 Exosc5 Acadvl Ndufb5 Swi5 Micos10 Cyp2c22 Afg3l2 Slc4a4
Mtarc1 Rack1 Rps15 Snx5 Lrpprc Abcd3 Acadm LOC364802 Ttn Eif4a1 Nedd8 Rpl6 Psmc4 Snrpel1 Cacna2d3 Vdac2 Fads1 Chchd6 Lhpp Eef2 Ola1 Bsg Pgk1 Acsl1 Pop5
Slc6a13 Anapc5 Pklr Exosc4 Cisd3 Atp5f1d Dgat1 Adh1c Col18a1 Cpt2 Guk1 Cmbl Gadd45a Mrpl11 Stard10 Ibsp Rps3a Phb2 Secisbp2l Pccb Tacr1 Xylb Ncln Eci3 Clu
Trap1 Tor3a Acaa2 Clpx Snw1 Canx Cox5a Mrpl17 Slc27a2 Rps8 Wdr18 Rps10 Cpt1b Arpin Rps19 Acadl Adtrp Dhdds Fcgrt Tmbim6 Rnps1 Grpel1 Acsl3 Gstt3 Coq9
Hmgn1 Ldha Cela1 Rpl32 Cr1l UGT1A6 Ppcs Fabp1 Psmc5 Wdr83os Nr1h3 C5h1orf50 Crat Mrpl16 Esd Psmd4 Nudt7 Tpt1 Etfb Cyp51 Echdc2 Aig1 Dynll2 Ephx2 Acox1
Pitpnb Wbp2 Csad Mrpl43 Hsd17b10 Echs1 Hectd1 Tcp1 Hacd2 Pgam1 Vnn1 Pdk4 Psmb3 Klf9 Psma5 Herpud1 Hsd17b2 Cpt1a Psmb4 Mterf4 Hadhb Nme1 Tpst2 Eef1g Pxmp2
Prdx1 Bbs2 Cebpa Tfam Srrm2 Slc25a30 Plbd2 Rnf10 Ube2b Itpa Nob1 Aifm1 Atp5po Apeh Gk Psme2 Lamtor4 Atp5pb Lamp1 Coq7 Amfr Pex11a Mrpl28 Hspe1 Samm50
Ybx1 Tmem14c Psma4 Rpl23 Tubb4b Mrpl27 Fabp7 Psmd3 RGD1565157 Pnpla2 Ephx1 Mfn2 Atp5f1c Lactb2 Decr1 Lamtor2 Ddx24 RGD1561181 Chpt1 Polg Rps6 Kgd4 Pdk2 Rpl39 Sorbs1
Usp5 Cdc42 Cisd1 Abcb11 Mpst Mecr Acsm2 Adi1 Uqcrc2 Nme2 Pxmp4 Trappc6a Slc25a3 Oxa1l Mgmt Rbis Rps11 Plekhb1 Mdh2 Mrps18b Psmc1 Mrpl30 Acsl4 Ndufa3 Macrod1
Acads Hnrnpa1 Tcea3 Slc22a18 Pemt Pfkfb1 Ybx3 Hadh Perp Eif3g Plpp3 Ldhal1 Aldh3a2 Rdh16 Timm13 Ehhadh Mcrip2 Me1 Pgrmc2 Psmd2 Immt Suclg1 Gckr Ppdpf Use1
Ptpa Cops4 Psmb7 Pmpca Hmgcs1 Arf5 Psma6 Slc16a1 Acat1 Nsmce1 Mst1 Fth1 Napa Oplah Cfl1 Crot Comtd1 Slc22a7 Gjb1 Acacb Mrfap1 Hacl1 Ctsd Rpsa Psma1
Chkb Timm10b Kynu Enc1 Cyp17a1 Ndufa5 Cct5 Slc39a4 Atp5mc2 Rpl10a Faap24 Ndufs7 Acaa1b Ebpl Atp5mc3 C1qbp Coq3 Txn1 Cidea Rpl29 Psmd6 Fads2 Calm3 Ctsf Stmn1
Slc25a20

Down-regulated or lower (299):
Aadac, Abat, Abca8a, Abhd14b, Acly, Acy1, Adhfe1, Ahcy, Aif1, Akr1c14, Akr7a3, Alad, Alb, Alcam, Amacr, Ang, Aox1, Apcs, Apoa1, Apoa2, Apoa5, Apoc1, Apoe, Arap1, Arhgef19,
Arl6ip5, Asgr2, Tat, Atp5f1a, Avpr1a, Azgp1, Baat, Bet1, Bkgd, C18h18orf32, C1qa, C1qb, C1s, C2, C3, C4bpa, C4bpb, C9, Ca3, Ca5a, Cavin3, Ccdc126, Ccl6, Cd14, Cd1d1,
Cd302, Cdc50a, Cdh1, Cdo1, Cept1, Cfi, Cideb, Clp1, Cmpk1, Cp, Cpb2, Cpeb4, Cpn1, Cpq, Creg1, Crem, Csrp1, Cth, Ctsc, Cxcl12, Cyb5a, Cyp1a2, Cyp2a2, Cyp2c11, Cyp2c6,
Cyp2f4, Cyp3a18, Cyp3a23-3a1, Cyp4f6, Cyp7a1, Dcxr, Depp1, Dgat2, Dhtkd1, Dio1, Dmgdh, Dnajc3, Dnase1l3, Uox, Dpyd, Dpys, Dram2, Ece1, Emc3, Enpep, Erlin1, F10, F5, Fcna, Fetub,
Fgb, Fmo1, Fmo5, Ftcd, G0s2, G6pc1, Gamt, Gbe1, Gc, Gchfr, Gclc, Gda, Gdi2, Glod5, Gls2, Glyatl2, Gnmt, Gnpnat1, Gsta2, Gstm1, Gsta3, Gusb, Haao, Hal, Hao2, Havcr1,
HIST1H4B, Hp, Hprt1, Hrg, Hsd17b6, HSD3B, Hspa5, Hspa8, Htra1, Iah1, Icam1, Igfbp3, Insig2, Isca2, Itih3, Itih4, Itm2c, Kat2b, Kdelr2, Khk, Pnp, Klkb1, Kmo, Lamtor1, Lcat,
Lipc, LOC120101643, Lsr, Lypla1, Manba, Manf, Maob, Map2k5, Marchf6, Mat1a, Mat2b, Mcee, Mgat4b, Mgst1, Mpc1, Mrps31, Msmo1, Mtarc2, Mtch2, Ndfip1, Nfe2l2, Nipsnap1, Nit2, Nlrp6, Npc2,
Nrep, Nsdhl, Nt5e, Nudt16, Nudt4, Oaf, Oas1k, Os9, Osgin1, Ostf1, Otc, P4hb, Pah, Papss2, Pbld1, Pck1, Pdia5, Pecr, Pgrmc1, Pkdcc, Plg, Pon1, Pon2, Popdc2, Ppa1,
Ppif, Ppp1r3c, Ppp4r3a, Prdx4, Prkd3, Prodh1, Prph, Psmb10, Psme1, Rab11a, Rab17, Rab29, Rab38, Rarres2, Rbp1, Rcl1, Rdh7, RGD1565889, Rida, Rnase4, Rnls, Rps17, RT1-Da, Sar1b, Sc5d,
Scp2, Sdc2, Sdf2l1, Sec23b, Selenbp1, Selenof, Selenop, Selenow, Sephs2, Serp1, Serpina10, Serpina11, Serpina3c, Serpina3m, Serpina3n, Serpind1, Serping1, Sert1, Shfl, Shmt2, Slc10a1, Slc19a2, Slc22a1, Slc2a2, Slc37a4,
Slc39a8, Slco2b1, Smim14, Snrnp25, Sparc, Spcs3, Spp2, Sqor, Srd5a1, Stac3, Stat2, Stmp1, Sub1, Sult1a1, Sult1e1, Sult2a1, Tars1, Tfrc, Tgoln2, Tm9sf2, Tmed2, Tmed7, Tmed9, Tmem150a, Tmem176a,
Tmem205, Tmem256, Tmem50a, Tram1, Trpm7, Tsc22d1, Tsku, Tspan12, Tst, Tyrobp, Ube2l6, Ubl3, Ugdh, Ugp2, Ugt2b15, Upb1, Uqcc2, Uso1, Vkorc1, Vtn, Yipf5, Zfand6, Zfp36l1

Gene list: Pirinixic Acid-364 mg/kg in CMC-Rat-Liver-3d
